Organism: Homo sapiens
Source: KEA3, L1000FWD kinase drug targets library
Content: genes that change under drugs that target the kinase (L1000)

Genes (412):
SUSD4 TCN1 AHNAK2 ICA1 MYO6 ABCG2 DMXL2 IGFBP3 GRB7 BHLHE40 ZDHHC6 PFN2 SFTPB IFI16 WDR7 LTBP1 IGFBP7 TMEM131L IGSF1 MKNK2 IRF7 HEPH SPARCL1 PIK3C2B KDELR3
GAS6 SPTLC1 ZYX AKR1B1 CDKN2AIP CHGB OLFM1 TDO2 SLC23A2 AOC1 PA2G4 ITM2A GDPD5 TSPAN7 MPP1 TRIB2 KDM5D ADGRG6 DSP SERPINB9 HLA-DQA1 ARHGEF40 PRDX1 PRPF6 HIP1R
ANKRD28 FBXO11 CCT8 PLPP3 KRT18 RRAGD TMEFF1 OAT HOMER3 COPS7A MTSS1 PTN FCER1A DUSP5 CEACAM7 TMEM41B DPYSL3 STK4 ATXN1 MCM4 WDR91 MUC4 MX2 PXDN RASGRP3
NEDD9 NR4A3 TAGLN2 SELENOP MAN2A1 ISG20 GALNT6 BLTP2 NRG1 SELE GALNT10 SLC14A1 SYNGR3 CHI3L1 AREG ZEB2 SERPINE2 VCAM1 BTG3 DTX4 DNAJB4 APOC3 HMOX1 IFI27 PGAM1
WASHC4 BASP1 S100A12 MECOM COL9A3 NBPF10 MALL TNFAIP2 FLNA GPATCH8 ARHGAP29 RIPK4 HMGB3 PDLIM4 HOPX SHB JAM3 CXCL12 FAM162A CXCL8 CITED2 ZNF589 ZFP36L1 NR0B1 RANBP2
TRD RND3 NPIPB3 AKR1C3 CLEC4A APOE ALOX5AP SLIT2 MYBPC1 OLFM4 TNPO1 ENTPD1 UCHL1 TAP1 IFI6 ERAP1 TM7SF2 NRXN3 CD4 LRIG1 EIF1AY ST18 REG3A CCT2 CTSH
GJA1 MICU2 PRKCZ BPHL EPB41L3 IL7R SLC5A6 GALNT12 TUSC3 B2M EPHX1 SKAP2 IFITM1 TRPS1 HSPA1A TACSTD2 NUDCD3 CLC GADD45B MARCKSL1 KHDRBS3 SLC39A8 NRCAM HERPUD1 GSTT1
ME1 POSTN BCHE APOD EIF5A TRAF1 BCL2L1 CD58 MMP10 HOXA5 CLU HSPA5 FTH1 METRN ADI1 PPM1B VARS1 EREG LPL STAM CHAC1 GAREM1 KLF9 SPATA2L NTRK2
MAP1B CA2 MAGEA3 THSD7A TFF1 STAG3 SERHL2 PLN MMP7 ITFG1 ASPN SLC6A14 DDX3Y AQP3 ZNF721 SLC7A11 TUFT1 GUCY1B1 KRT8 PLBD1 GATA3 NKG7 AHNAK BCL3 LRP12
GTPBP8 TSPAN5 NNMT SORL1 FLRT3 ATP2B4 QPCT ASS1 CAV1 MTCL1 GUCY1A1 TMEM38B ALCAM S100A8 HLA-B PGC FBLN1 MAF ANXA4 CEACAM5 STIMATE ENC1 PDXK WDR13 FASN
SPAG4 F2RL1 GPRASP1 TPM1 ANXA11 TMF1 PLCXD1 IDH2 LPAR2 ALDH1A3 AMT IFRD1 TGFBR2 AKR1B10 NDNF HAPLN1 ADA FN1 ABCC3 S100P KRT7 NFIB TGFBI AUH PGD
ADAM9 PTGS2 RAB11FIP1 ANKS1A MAFB IGFBP5 SRC GCNT3 BEX4 CLCA4 EIF1 MAP7 PKIA MS4A12 BMAL1 C3AR1 SATB2 LRP8 MMP12 VEGFA COLEC12 FGF2 MT1E KRT23 TALDO1
ISG15 GPRC5A AKR1C1 SUB1 F3 NR4A2 KYNU NPTX2 OXSR1 RPS4Y1 HLA-C ADARB1 WNT5B TKTL1 TFF3 DUOX2 SIAH1 CTSZ SERPINB5 FCGBP LPAR6 KLF4 TCF4 DNAJB6 INSM1
CREB3L1 RIN2 MEIS1 TM4SF1 YBX3 LTF LYPD1 F12 RPL37A CA12 SYBU IDH1 CHP1 ADM TXNRD1 ACTA2 AKR1C2 F13A1 OPHN1 MYH10 RAB7A FNTA GCLM ADA2 FKBP11
RTN1 IFIH1 VAMP1 TNS1 KCNJ2 CXCL6 NCK1 IGL PIR RUNX1 HSPH1 TRAC MICALL1 HSPA6 SHANK2 TRIM16 NQO1 PPP1R3C MEOX2 ZDHHC11 EPS8 PSAP MEGF9 SQSTM1 CD200
RHOBTB3 CX3CR1 SPTAN1 RTN4 SRP9 C3 GPX2 PDLIM5 CFH MUC5B CXCL5 WNT5A GCLC NFKBIE TJP2 XIST RASA1 IKZF1 TXNDC9 CHIC2 ZNF395 PDE4C TBC1D4 HLA-DQB1 PPP3CA
DNAJB1 TM9SF3 MAT2A MSLN THBS1 WTAP AP1S2 PON2 PCNA CYP1B1 HSP90B1 FGL2

Set: JAK1.JAK3 CPC005 A375 6H:BRD-K40624912-003-02-3:10
